# strophanthidin

Organism: Homo sapiens
Source: DSigDB
Evidence: expression signature from Connectivity Map microarrays

Down in HL60 cells (340):
PSMG1, CIDEB, MIR1236, EIF3A, ZNF573, SLC35E2A, NSUN5, NFX1, BHLHE40, NFE2, PAIP1, H3-3A, BRD3OS, HIRA, ERI2, RBL2, PPP1R3D, RDH14, TIMM9, FBXO16, ANGEL2, TWNK, FADD, TTC31, TGM5,
PALB2, CCDC51, RSAD1, HLTF, GLRX2, DHRS1, TNS1, CEL, PIGV, COG2, CYTH4, RGS10, SPDL1, N4BP2L2, TREX1, KLHL23, KCTD12, NUP37, MIR1306, PLEKHO1, RPUSD2, CUTC, ADAT1, NCF1C, ARMC8,
PATZ1, H3-3B, GLT8D1, TASOR, FEM1B, CLCN3, ZNF7, INTS5, SRSF1, CCNE2, PTPRE, BRCA1, ZNF587B, CALHM2, MORC2, CNPY2, URB2, ZNF302, CAMLG, MIS18A, DNAJC17, METTL3, PRR3, INAVA, DICER1,
NR2F6, TNFRSF21, GEMIN6, TRAF3IP3, TSR3, KEAP1, JRKL, FBXO9, TRIOBP, SLC25A32, RUNX1, PRMT2, S100PBP, OGG1, PDCD5, ZBED5, PPP1R10, XPC, ZNF589, DGCR8, LRRC8D, ST6GAL1, ATP2A2, HSPA1A, PDE3B,
NOP16, IKZF1, SNORD14D, UBAC1, GTF2E1, PTCH1, EIF4ENIF1, POGK, XYLT1, RAD51C, CDKN2C, RIOX1, SCO2, TIA1, PRPSAP1, U2SURP, ANXA4, TM2D3, CCNA1, DYNLT1, ZFAND1, SEPHS2, DDX28, CBFA2T3, GATA2,
CTBP2, ANKRD46, EXOSC7, SAMM50, CD300A, SRSF3, PCF11, F8A3, RIOX2, NAGK, LETMD1, F8A2, HILPDA, FPGT, TEFM, TFB1M, HSPA8, UTP14A, FBXL14, GEMIN4, NUP210, MAN1A2, PAFAH1B1, PEX11B, CETN3,
EHMT2, CEBPE, NOL7, MSRB1, DET1, FANCL, NOL9, GTF3C2, NCF1B, PRIM1, DPH5, MPHOSPH8, DOK1, IRAK3, CD58, MCM3AP-AS1, F8A1, CHST12, PER2, IL17RA, PMS1, ARMCX5, LOC100506403, TRMT61B, NELFE,
OIP5, KRCC1, ZNF23, DARS2, PAAF1, ZC3H4, PAXIP1, CX3CR1, NSMCE4A, SELPLG, MSH6, RRS1, C17orf75, MRPL58, MSH5, TJP2, MRPL17, OXLD1, RBM4B, EFL1, TBC1D30, NCF1, NLE1, NOL12, OXSM,
GLRX, PAGR1, TRIM14, CEP68, SNORD14C, BCL11A, GRSF1, MYC, RETREG2, SLC5A3, PELO, TBL3, HSPA1B, DNAAF2, MCMBP, NSUN5P1, IVNS1ABP, SYNE3, TMEM243, ZNF395, SOX4, LIAS, PRDM4, GLUL, CAMSAP1,
SAPCD1, DNAJA1, RBM15B, SLC38A10, TST, USP34, SLC35E2B, ZYX, NT5C1B-RDH14, SETD4, TSEN2, MRPS31, TNFAIP1, MRPS30, TRIB3, ATMIN, MINPP1, MKKS, NBN, AK2, PRDM13, LCMT2, MEN1, RBM38, SLK,
PNMA1, HNRNPDL, EMC2, ADM, KBTBD11, UNC50, DCLRE1A, POLDIP2, PCYOX1L, DUSP7, UBE2I, SOBP, MIR4738, TSPOAP1, ZSCAN32, SRSF7, PEX1, LXN, CTC-338M12.4, ARHGEF40, UBL4A, RHOQ, MAT2A, POP1, PDCD2,
SACS, TRMT1L, POLR1E, MOCS2, ASF1A, TAF15, DCUN1D4, AIMP2, AHNAK, NSUN5P2, CCR2, SP110, NOTCH2, MUTYH, MGAT1, C6orf120, TRIM27, FBXW2, SYNCRIP, UFL1, ZNF248, AKAP11, ZCCHC2, TAF11, RPP40,
POLI, CRYBG3, SLC37A4, METTL13, THAP11, ZC3H14, MGAT4B, PLIN2, POLR1G, ORC3, CEBPA, SAC3D1, TMEM45A, INSIG2, FANCF, WDR3, SLC25A28, PEX12, PALM2AKAP2, KIAA0485, MSH5-SAPCD1, STARD7, PHOSPHO2-KLHL23, ZXDC, RAD51D,
CES2, FUT7, HPS6, ELK3, CDC7, TMEM186, NKAPD1, PNISR, NCF2, RAD17, UTP25, POP7, NETO2, ZBTB14, GRAMD4

Up in HL60 cells (344):
ACTR2, AKAP10, AKAP8L, ALG13, AMD1, ANKRD12, AP1G1, AREG, ARHGAP19, ARHGAP26, ARID5B, ARIH1, ARK2N, ARPP19, ATF3, ATF6, ATF7IP, ATP2B1, ATP6V1G2-DDX39B, AVL9, BCL3, BIN3-IT1, BIRC3, BPNT2, BRAP,
BTG1, BTG2, BTN2A1, C21orf91, C3AR1, CA2, CASP1, CASP4, CCL20, CCL4, CCND2, CCNL1, CCNL2, CCNT1, CCNT2, CD55, CD83, CDC27, CDC40, CDK9, CDKN2AIP, CELF1, CEP135, CEP350, CEP43,
CFLAR, CGGBP1, CHD1, CHTOP, CLK1, CLK4, CLPTM1, CNOT4, COIL, COMMD10, COQ10B, CPD, CRCP, CREB1, CREBZF, CREM, CRK, CTSS, CWC25, CXCL2, CXCL8, CYLD, DACH1, DCAF15, DCP1A,
DDX39B, DDX3X, DENND1A, DEPDC1, DMXL2, DNAJC3, DPP8, DR1, DTNA, DUSP1, DUSP10, DYNC1LI2, EGLN1, EGR1, EGR2, EIF1, ELF1, ENPP2, EP300, ERO1B, ETF1, ETNK1, ETS2, EWSR1, FAF2,
FASTKD2, FCAR, FLCN, FOS, FOSB, FOSL2, FPR1, FTH1, GABARAPL1, GABARAPL3, GABPB1, GADD45B, GAPVD1, GCOM1, GMEB1, GMFB, GOLT1B, GON4L, GPATCH2, GPN2, GPR107, GPR183, GRB10, H1-2, H2AC18,
H2AC19, H2BC10, H2BC4, H2BC5, H2BC6, H2BC7, H2BC8, HBEGF, HBP1, HDAC9, HGF, HIF1A, HIVEP1, HNMT, HNRNPD, HUS1, ID2, ID2B, IER3, IER5, IKZF5, IL1B, IL1RAP, IL1RN, IL6ST,
IP6K2, JUNB, KAT6A, KAT6B, KCNA3, KDM5A, KDM6A, KDM6B, KIF18A, KLF10, KLF6, KLHDC10, KLHL24, KPNA1, KPNA4, KRT10, LAMTOR3, LDLR, LIN7C, LINS1, LOC100996792, LOC441155, LONRF3, LRIG2, LRP12,
LRRC37A3, MAFF, MALT1, MAP2K3, MARS1, MBD4, MBNL1, MCL1, MED1, MED21, MKI67, MORC3, MPDU1, MTF1, MTF2, MYZAP, NAB1, NACA, NCKAP1L, NCOA3, NDUFB8, NECAP1, NFAT5, NFE2L2, NFKB2,
NFKBIA, NFKBIE, NFYA, NFYB, NIPBL, NMT1, NR4A1, NR4A2, NR4A3, NRAS, NRF1, NSD3, NUCKS1, NUMA1, NUP58, OGA, OGFRL1, PAFAH1B1, PANK4, PCBP2, PCIF1, PCNX1, PDE4B, PDS5B, PEX13,
PHLDA1, PIAS1, PLCB4, PLEKHO2, PMAIP1, PNISR, POLDIP3, POLR2M, POU2F1, PPM1B, PPM1E, PPP1R15A, PPP4R3A, PRDM10, PRKAB1, PSEN1, PSPC1, PTGS2, PTX3, PUM1, RAB14, RAB2A, RAB8B, RARA, RBM15,
RBM4, RBM48, RBM5, RC3H2, RCOR3, REL, RELB, RFWD3, RGS2, RIT1, RNF24, RNF41, RPA4, RSF1, RSRC2, SAMSN1, SAT1, SCAF8, SEC24A, SFPQ, SFT2D3, SGK1, SIK3, SIRT1, SKIL,
SLC16A3, SLC17A5, SMC4, SMIM7, SMURF1, SNORD84, SNX11, SOCS5, SOS1, SP2, SPP1, SPRY4, STAM, STK17B, TAF1A, TANK, TAP1, THAP1, TIPARP, TMED1, TMEM87A, TNFAIP3, TNFAIP6, TNFRSF10B, TOB2,
TOR1AIP1, TRA2A, TRAF6, TRAPPC10, TRIB1, TRIM13, TRIM38, TSC22D2, TWF1, TXNIP, TXNL4B, UBAP1, UBE2H, UGCG, USP15, VCPIP1, VCPKMT, WAC, WASL, WDR33, XPO4, YRDC, YTHDF3, ZBTB11, ZBTB17,
ZBTB40, ZBTB43, ZC3H11A, ZC3H12A, ZFAND5, ZFP36, ZMYM2, ZMYM5, ZNF134, ZNF143, ZNF230, ZNF24, ZNF264, ZNF267, ZNF281, ZNF335, ZNF430, ZNF451, ZNF764

Down in MCF7 cells (82):
- AGGF1 (angiogenic factor with G-patch and FHA domains 1)
- ANKRD36B (ankyrin repeat domain 36B)
- ANKRD46 (ankyrin repeat domain 46)
- ARMCX1 (armadillo repeat containing X-linked 1)
- ASB13 (ankyrin repeat and SOCS box containing 13)
- CBR3 (carbonyl reductase 3)
- CDC16 (cell division cycle 16)
- CDKN2C (cyclin dependent kinase inhibitor 2C)
- CNPY2 (canopy FGF signaling regulator 2)
- DNAAF2 (dynein axonemal assembly factor 2)
- EIF2B3 (eukaryotic translation initiation factor 2B subunit gamma)
- ELOA (elongin A)
- ELP1 (elongator acetyltransferase complex subunit 1)
- FADD (Fas associated via death domain)
- FAM86B1 (family with sequence similarity 86 member B1 (gene/pseudogene))
- FAM86B2 (family with sequence similarity 86 member B2)
- FAM86C1P (family with sequence similarity 86 member C1, pseudogene)
- FAM86DP (family with sequence similarity 86 member D, pseudogene)
- FAM86FP (family with sequence similarity 86 member F, pseudogene)
- FANCF (FA complementation group F)
- FBXO9 (F-box protein 9)
- FBXW2 (F-box and WD repeat domain containing 2)
- GEMIN4 (gem nuclear organelle associated protein 4)
- GEMIN6 (gem nuclear organelle associated protein 6)
- GTF2E1 (general transcription factor IIE subunit 1)
- IFRD1 (interferon related developmental regulator 1)
- INTS3 (integrator complex subunit 3)
- KANK1 (KN motif and ankyrin repeat domains 1)
- KRCC1 (lysine rich coiled-coil 1)
- MAT2A (methionine adenosyltransferase 2A)
- METTL13 (methyltransferase 13, eEF1A N-terminus and K55)
- MKKS (MKKS centrosomal shuttling protein)
- MRPS31 (mitochondrial ribosomal protein S31)
- MTMR4 (myotubularin related protein 4)
- NOL3 (nucleolar protein 3)
- NT5C1B-RDH14 (NT5C1B-RDH14 readthrough)
- OXSM (3-oxoacyl-ACP synthase, mitochondrial)
- PAFAH1B1 (platelet activating factor acetylhydrolase 1b regulatory subunit 1)
- PAGR1 (PAXIP1 associated glutamate rich protein 1)
- PAIP1 (poly(A) binding protein interacting protein 1)
- PALB2 (partner and localizer of BRCA2)
- PDCD2 (programmed cell death 2)
- PELO (pelota mRNA surveillance and ribosome rescue factor)
- PIK3R1 (phosphoinositide-3-kinase regulatory subunit 1)
- POLR3B (RNA polymerase III subunit B)
- POP1 (POP1 ribonuclease P/MRP subunit)
- PPP1R3D (protein phosphatase 1 regulatory subunit 3D)
- RAB27A (RAB27A, member RAS oncogene family)
- RDH14 (retinol dehydrogenase 14)
- RIOX1 (ribosomal oxygenase 1)
- RIOX2 (ribosomal oxygenase 2)
- RPP40 (ribonuclease P/MRP subunit p40)
- RRS1 (regulator of ribosome synthesis 1)
- RSAD1 (radical S-adenosyl methionine domain containing 1)
- S100PBP (S100P binding protein)
- SACS (sacsin molecular chaperone)
- SAXO6 (stabilizer of axonemal microtubules 6)
- SCO2 (synthesis of cytochrome C oxidase 2)
- SLC1A5 (solute carrier family 1 member 5)
- SLC33A1 (solute carrier family 33 member 1)
- SLC37A4 (solute carrier family 37 member 4)
- SRSF7 (serine and arginine rich splicing factor 7)
- STARD7 (StAR related lipid transfer domain containing 7)
- STN1 (STN1 subunit of CST complex)
- TBC1D30 (TBC1 domain family member 30)
- TBC1D31 (TBC1 domain family member 31)
- TFB1M (transcription factor B1, mitochondrial)
- TNFRSF21 (TNF receptor superfamily member 21)
- TRAPPC12 (trafficking protein particle complex subunit 12)
- TRIM27 (tripartite motif containing 27)
- TRMT1L (tRNA methyltransferase 1L)
- TSEN2 (tRNA splicing endonuclease subunit 2)
- WDR3 (WD repeat domain 3)
- WDR5B (WD repeat domain 5B)
- XBP1 (X-box binding protein 1)
- ZBED8 (zinc finger BED-type containing 8)
- ZBTB24 (zinc finger and BTB domain containing 24)
- ZC3H4 (zinc finger CCCH-type containing 4)
- ZNF23 (zinc finger protein 23)
- ZNF239 (zinc finger protein 239)
- ZNF302 (zinc finger protein 302)
- ZSCAN32 (zinc finger and SCAN domain containing 32)

Up in MCF7 cells (45):
ADM AMOTL2 ATF3 CCN1 CLDN1 CLK1 CLK4 CYP1A1 DUSP1 DUSP4 EDN1 EED EFNA1 EGR1 H2AC7 H3C1 H3C10 H3C11 H3C12 H3C2 H3C3 H3C4 H3C6 H3C7 H3C8
ID3 JUN KLF10 KLF6 KLHL20 LINS1 MAFF MIR612 NACA NEAT1 NFAT5 PPP1R15A RHOBTB3 SGPP1 SKIL STX3 TCF25 TXNIP ZMYM2 ZNF654

Down in PC3 cells (164):
ADO, AGGF1, ANGEL2, APEX2, ARHGAP11A, ASAP1-IT1, ATMIN, AUNIP, BAG5, BBX, BHLHE40, BHLHE41, BRCA1, BTBD3, C1orf174, CAMK2G, CBR3, CCDC51, CCNA2, CDC16, CDC7, CDKN2C, CLP1, COX20, CTC-338M12.4,
DICER1, DLG5, DNAAF2, DNAJA3, DSCC1, DUSP11, DUSP4, DUSP7, ELOA, ERCC6L, EXOSC7, F8A1, F8A2, F8A3, FADD, FANCL, FASTKD3, FBXW2, GEMIN2, GEMIN4, GEMIN6, GLT8D1, GOLGA5, GSPT2, GTF2E1,
GUSBP3, GUSBP9, HEATR6, HILPDA, HK2, HMGA2, HOXA10, HOXA10-HOXA9, HOXA11, HOXA9, HPF1, ICE1, IFIT1, IFIT5, JADE2, JRKL, KIFBP, KNOP1, KRCC1, LCMT1, LOC100272216, LOC100653061, LRRC8D, MACIR, MAN1A2,
MBD4, MEAK7, MED7, METTL13, METTL3, MIR196B, MKKS, MLX, MPHOSPH9, MRPL58, MRPS30, MSH6, MTCL2, NAGK, NIF3L1, NMI, NSUN5, NSUN5P1, NSUN5P2, NT5C1B-RDH14, NXT1, OXSM, PAAF1, PAFAH1B1, PALB2,
PARP2, PARP4, PCYOX1L, PDCD2, PELO, PIK3R4, PLCL2, PNMA1, POGK, POLQ, POLR3B, PRRC1, RAB27A, RABIF, RAD54B, RDH14, RFC4, RIN2, RIOX1, RPP40, RSAD1, S100PBP, SACS, SCO2, SEPHS2,
SF3A3, SLC33A1, SLF2, SLK, SPRY1, SQLE, SYNJ2, TASOR, TDP1, TFB1M, THAP10, TIA1, TRAPPC10, TRIB2, TRIM27, TRIM33, TRMT61B, TSEN2, TSPYL5, TXNDC9, TYW2, UMPS, WAPL, WDR3, WDR5B,
WNT5A, ZBED8, ZBTB24, ZC3H14, ZC3HAV1, ZFP64, ZMYND8, ZNF22, ZNF232, ZNF239, ZNF248, ZNF318, ZNF365, ZNF652

Up in PC3 cells (459):
TJP1 FAM117A H4C2 SNORA8 CNOT4 AKAP10 RGPD5 MAFG TEX14 ZNF350 FAM53C TXNIP JMJD1C DDIT4 PPP1R10 LRRC23 KLHL21 CEP76 RGPD3 H2AC7 AMOTL2 PDE1C HMGCS1 PNP ARID5B
CSRP2 RYBP NCALD AZIN1 ZNF134 DLX2 EFNB2 NR1D2 PLAGL2 PPP1R13B HSPB8 UBXN7 CREBBP SNX16 C3orf52 SMOX INHBA MET CWC25 SNAPC1 INSIG1 H4C13 H4C1 SNORD45B ID2
PTHLH SNORA1 CD83 HBP1 GATA6 SH3GL2 MED6 RND1 SRSF6 H3C12 NAMPT RBBP6 ARIH1 H2AC25 LOC100506403 H4C6 JUNB DNAJB4 N4BP2L2 GLIPR1 PAWR H2BC10 ELF1 UBE2D1 CDC37L1
BMP2 ZFP36 H4C12 H2AC19 MAFF SIRT1 KLF4 CYLD ITCH PPP1R15A INTS6 BTG1 EP300 SAT1 H2BC21 LINC00597 CDKN2AIP HSPA2 WSB1 ZNF10 ZNF217 CHIC2 ARC HBEGF TENT5C
DUSP10 MYLIP UVRAG GPRC5A CCN2 KLF2 FERMT2 RASSF1 LOC401317 SPAG1 ZNF335 EIF2AK3 THAP1 FOXO3 SNORD45A SAMD4A PPM1D SNORA32 CENPC CSRNP2 PRKAB2 HERPUD1 H3C7 CXCL2 ZNF394
HRH1 H2BC4 IL11 KDM5B AVPI1 ZNF654 TENT5A MAP1LC3B PNRC1 RBM39 RAPGEF2 FKBP14 KLHL20 H2AC15 ATF3 STYK1 TPP1 PELI1 RPL13P5 H2AC12 H2BC6 PLK2 CREB5 PALS1 TNFSF9
EDN1 NFYA BRD2 H4C15 GCH1 RAPGEF6 SLC6A8 ABL2 EFNA1 MEF2A KLF6 SNORA40 NFYB H2BC7 BAZ2B OGA RSRP1 EPHA4 TOB2 H2BC9 AKIP1 RNF19B NR4A2 ARID4A H2BC12L
NFKB1 LRIF1 ID3 KIF18A NFAT5 HAS2 LAMTOR3 ADNP2 ODR4 H2AC18 HES1 PRDM2 H3C6 NXF1 SNORD5 IKZF5 RND3 DDX3X TSPYL2 NEU1 SOCS1 CFAP20 CXCL8 BAIAP2 DUSP1
H4C5 H2AC4 NCOA3 H3C2 JUN H3C11 CHMP1B MT1X TGFB2 SCAF8 RGPD8 RIOK3 STX3 ADM DDIT3 H2BC12 TOB1 PPIF SNORA18 BIRC3 CYP1B1 FNIP1 ZNF136 ARG2 COQ10B
CLCF1 EGR3 H2AC17 FGD6 VCPIP1 KLF5 PFKFB3 MIR1304 GADD45B CCN1 ATF4 CEBPB IER5 ATF7IP TFCP2L1 H2AC13 ZNF124 SNAI2 MKNK2 CDKN1C ZMYM5 PTGER4 KAT6A CDC42EP3 FLCN
JUND BMAL1 FASTKD5 TOGARAM1 H3C10 H3C3 CCNL1 GCLC DUSP14 SLC39A9 ADRB2 DNAJB1 TBC1D15 AREG DUSP3 TBPL1 NFKBIA HYMAI EGR1 ZBTB10 RUNX1 FOSL2 BAMBI TIPARP ZKSCAN1
MTF2 KDM6B STRN3 ACVR2A SLC3A2 ZCCHC8 IL6ST H3C8 RBM5 H1-10 MT1F ETS2 RNF103 FZD7 EGF HNRNPD CLK1 CRISPLD2 BTG2 NEDD9 GADD45A IRS2 YRDC NUAK2 TAF1D
HDAC9 NR3C1 STOM H1-2 THBS1 IL33R ATP6V1D ARID4B PTGS2 NUP58 EPB41L2 SGK1 TRA2A KLHL24 PTBP2 SERPINE2 CEMIP2 H4C8 TAF1A IRF1 NFKBIE CDKN1A H2BC8 RBM12 SFPQ
CYP1A1 RSRC2 ZBTB43 H2BC5 CLU RGPD6 WDR47 SMAD7 AMD1 RABGGTB GEM PMAIP1 H4C14 RAB11FIP1 TNFAIP3 TMEM156 GFPT2 BCL6 ELF3 RLF GPR87 CLK4 SLC9A1 PSPC1 H4C4
NFIL3 PEX13 ID2B TSC22D2 IER2 SQSTM1 SPAG9 ZNF764 FAM110B UGCG PUM1 C21orf91 FOSB ZNF264 CTH EIF1 STK17B RNMT TOR1AIP2 SLC30A1 OGT ADPRM H4C16 SLC16A1 SLC19A2
H3C4 NKX3-1 SNORD45C IL6 SIK1 IFRD1 H2AC16 ABTB2 KLF10 H4C3 TUFT1 ZNF586 MED13 KDM6A PHACTR4 BACH1 H2AC8 RBM48 VCPKMT MSX1 EPPK1 DNAJB9 STC2 RIT1 RHOB
ELL2 KMO LGMN AHR GOLGB1 AKIRIN1 ADAMTS1 H2AC11 ZFAND5 CHCHD7 DUSP5 PDLIM5 TSC22D1 POU2F1 CITED2 YTHDC1 SLC4A7 CXCR4 FOS H4C11 PNRC2 SLC1A3 PLAGL1 PEG10 NEDD4L
GULP1 MAPRE1 ING3 BRAP CLDN1 FLRT3 AP1G1 HNRNPA1 SRSF7 H4C9 WASHC4 ETNK1 IP6K2 GTF2B RGPD4 ATG14 SAR1A PTPRO LINS1 ARL14 IER3 SIK3 H3C1 OSER1 DCP1A
ZSWIM8-AS1 ANKRD12 CD55 GLS PLPP1 MCL1 PPP4R3B AQP3 REL
